Silenced gene: CCDC102A
Species: Homo sapiens
Database: CM4AI KOLF21J CRISPRi Gene Perturbation Atlas, Harmonizome

Up-regulated genes (284):
ABLIM1, ADAM18, ADCY4, AGBL4, AGR2, AIFM3, AKR1C8, AKR1D1, ANKRD23, ANKRD40CL, ANXA10, AQP4, ARF1, ARL14EPL, ARSG, ARSH, ART4, AURKC, AWAT1, AZGP1, BCL2L11, BNIP5, BOLA2, BOLA3, BTBD19,
C12orf71, C1orf159, C1R, C8orf89, CABCOCO1, CADM2, CALHM2, CAMSAP2, CAPN2, CARD18, CARNMT1, CBLL2, CBLN3, CCDC12, CCDC149, CCDC170, CCNYL1B, CCR7, CD209, CD27, CDH19, CDHR5, CDK11B, CDR2L, CDRT15L2,
CDS1, CHADL, CHERP, CHRDL2, CLCF1, CLDN20, CLDN9, CLRN2, COA6, COMMD1, COXFA4L3, CPNE8, CRX, CSDE1, CSRP3, CT55, CTDSPL2, CUX1, CXCL2, CXCR6, CYP24A1, DCSTAMP, DHH, DIPK1C, DLK2,
DMBX1, DMRT3, DOCK2, DOCK5, DPRX, E2F3, EMCN, EPHA10, ERAP2, EVC, EVPLL, EXOC1, EXTL1, FAM221B, FANCL, FBXO36, FBXO39, FBXW12, FGF16, FGFBP2, FKTN, FPR2, GADL1, GALNTL5, GAS2L2,
GATA3, GBA3, GCSAML, GFI1, GJA5, GJB3, GMNC, GOLGA7B, GP1BA, GSG1, GSTA1, GUCA1A, H2AX, H2BC3, HAO2, HCST, HEBP2, HEG1, HIC1, HK3, HLA-DQA1, HLA-DQA2, HMGB4, HSD17B13, HYAL2,
IFITM10, IHO1, IL24, IL2RB, IRX4, ISLR2, ITGA8, ITGB7, ITSN2, JAKMIP2, KCNA5, KCNG4, KCNH7, KCNS2, KISS1, KIZ, KLK12, KNG1, KRTAP8-1, LCT, LIPJ, LIX1, LOC124900467, LOC128125816, LRRC41,
LRRC75A, LYVE1, MAGED4B, MARK1, MARVELD1, MCFD2, MED24, MPP7, MS4A4A, MUC5AC, MUSTN1, MYBPHL, MYT1L, MZB1, NDUFAF2, NEGR1, NFASC, NIBAN3, NLRC3, NPIPB9, NUP210, NUTM2E, ODAPH, OR11H4, OR14A2,
OTOF, P2RX2, PAQR3, PARVB, PCED1B, PDZD9, PGM1, PGR, PHF24, PIGZ, PIWIL1, PLG, PLN, PNOC, POU3F2, POU4F1, PPP1R8, PPP2R3C, PROP1, PRSS54, PSD4, RAB44, RAD51AP2, RBP4, RFPL1,
RGS11, RHBDL1, RMI2, RND1, RNF128, RNF183, RPL36, RRH, S100G, SAMD5, SCLY, SCN2B, SDR16C5, SELENOI, SERTM1, SGPP2, SHC4, SIKE1, SIX3, SLC16A11, SLC25A31, SLC25A41, SLC26A9, SLC6A7, SLFN11,
SLIT3, SLMAP, SMLR1, SNAI2, SNRNP25, SPATA3, SPDYE2B, SPRED1, SPRR2F, SPX, SRPK1, ST18, STAB1, STARD6, SUDS3, SUPT6H, SYNJ2, SYT15B, TAS2R43, TBX15, TEX13C, THBD, THRSP, TIMD4, TLCD4,
TM9SF2, TMEM132C, TMEM132E, TMEM212, TMEM31, TMEM45B, TMPRSS3, TMPRSS7, TNFSF10, TNMD, TNRC6A, TRIM29, TSKS, TSNAXIP1, TSPAN19, TTBK1, TTC1, TUBA3D, TUSC2, UCP1, UPP2, USP35, UTP14A, VCF1, WDR93,
XKR6, ZFYVE19, ZNF324B, ZNF441, ZNF532, ZNF662, ZNF705D, ZNF75D, ZPBP
